# ELL2

Organism: Homo sapiens
Source: Harmonizome dataset LINCS L1000 CMAP CRISPR Knockout Consensus Signatures
Set type: gene perturbation
Association: gene-gene associations by differential expression of gene A following perturbation of gene B
Measurement: gene expression by L1000 assay

elongation factor, RNA polymerase II, 2.  (NCBI Entrez Gene Database, 22936)

Increased expression (249):
DNAJA3, SPON1, CASP2, RPS4Y1, HS2ST1, CADM1, CCNB1, SELENOP, KIF20A, ASF1A, SST, SPRED2, EIF5A, MBOAT7, MEIS1, HOXB6, PLK1, SRSF1, LAPTM4B, TFDP1, CPS1, EIF2S3, LYPD1, BST2, CHN1,
TIA1, ATAD2, BTG3, FZD6, TNS3, DSP, SYBU, MECOM, CXADR, GANAB, SCNN1A, RCN2, HOXB2, ASPM, HACD3, FBXO21, NHS, ME2, EXOC5, CP, BTBD3, WT1, NUP160, INHBB, ADAM10,
TMEM230, KCNK3, SIRT3, RHOA, EGLN3, SCGB1A1, MSX1, EMP2, SMARCA1, COL11A1, FGFR1, MUC16, MMP11, JPT2, CDCA3, MPZL2, PXDN, LANCL1, SLC35E2B, DCTN4, ZBED5, TAF9B, GLO1, MEIS2, CAMK2N1,
CENPF, GSTA1, ARNT2, FXYD6, DMD, NEK7, COG7, SPARC, HOXB7, CASP8, IRF8, LMAN1, CDCA4, L1CAM, TPX2, MCCC2, TGFBI, SFTPC, SMYD2, KRT17, GET1, KIF14, DCBLD2, C7, SFTPA2,
NCK1, TMEM204, CD164, DHRS2, ST13, LOXL2, LOX, NARS2, COMMD10, HAL, ASAP1, SLC23A2, BMPR1A, CCNA2, NFATC3, SHROOM2, APEX1, FKBP5, PBK, PDE3B, PLCB1, PSMD10, AURKB, LEPROTL1, GINS1,
PAFAH1B1, TENT4A, ADGRG2, UPK1B, PXMP2, FANCG, MAGEA3, ALDH5A1, SRP9, RNF130, RPRD1A, ABI2, BCHE, CLDND1, DHRS3, SLC26A2, GRP, CDK5R1, MAN2A1, CANX, DCPH1, ELP1, NPC1, ERBB3, SON,
RUVBL1, TMEM14A, CCT5, CD40, CRIP2, HOXB5, RACGAP1, GABRE, RBBP4, CD200, SYT17, GTF2H2B, TSC22D1, PGAP1, AKAP11, ARPC5, MRPS28, MPHOSPH8, PRKRA, VPS72, EIF4G1, ASH2L, MRPL19, ZMYND11, ST6GAL1,
GTF2I, SOX17, PRC1, IGFBP2, TMSB15A, HSDL2, EFHC1, MCM10, COL2A1, CNPY3, TMX1, NAB2, GAB2, DEK, ACTB, GPC3, CYP4B1, CNOT8, SCARB2, PIEZO2, RGCC, IFI44L, SEPTIN10, DARS2, TSEN34,
RDX, HP1BP3, CXCL10, RPN2, ASPH, PNN, CARHSP1, RAB20, CS, MRTFB, ANKFY1, SNX13, E2F8, ELAVL1, DLX2, CA2, COL4A5, GSTT1, FOXF1, DONSON, SNX5, CELSR1, IQGAP1, KLHDC2, GPR161,
CRLF1, DLGAP5, SMC2, CREBZF, HMGB3, DHTKD1, PUM2, PRIM1, SMC1A, SCAMP1, HELLS, TMEM131, DTYMK, PTGER3, FGFR2, GEMIN2, YIPF5, PTPRZ1, NUSAP1, DCHS1, GJA1, USP34, NPTX1, CHST1

Decreased expression (248):
LTF, LCN2, IGFBP6, CRYAB, S100A8, S100A9, MAP7, PDZK1IP1, AOC1, OLFM4, IPO13, APOD, STXBP2, FIS1, PLAAT3, CXCL12, SFRP4, GPRC5A, MMP7, HSPA2, PTK2B, KLF2, PLBD1, DEPTOR, CRISP3,
TSPO, ANXA1, TFF1, LYN, GADD45A, AZGP1, KCNJ16, LEFTY1, SSBP2, GABRP, ICAM2, G0S2, S100P, UPP1, CXCL5, KRT15, DUSP5, TCN1, GNG11, SCGB2A2, CYBA, DPEP1, SERPINE2, COQ8A, TM4SF1,
AK1, SRPX, TMEM176B, CLU, AREG, CTSD, NTRK2, BLNK, MYB, PROM1, PLK2, OAT, BIN1, REG1A, CALB1, AGR2, KRT19, CEACAM6, ANK2, RNF19B, EFHD2, TENT5C, PRSS3, SFRP1, TGFA,
CHP1, ECM1, PTGER4, CYP1B1, SYNE1, CKM, SMURF2, ADIRF, CAPG, ALDH1A1, SPINK4, CHAC1, PCOLCE2, ING3, DPYSL2, TIMM22, SCPEP1, GALNT3, HTRA1, XIC, MTCL1, BIK, CXCL1, OSBPL1A, MBL2,
CD44, BTF3P11, S100A12, PLAAT4, ITGB4, MYL1, SLC5A6, KRAS, BASP1, H2BC5, KLF4, RRAGD, CX3CR1, DIPK1A, GATAD2A, ARL4A, COL17A1, GALC, LAT2, GPNMB, ACTA1, GEM, PLA2G4C, H2BC12, PADI2,
RAP2B, TTN, H1-2, FTH1, PTHLH, STS, FCGBP, VAMP2, RASGRP1, VEGFC, GGT1, TPSAB1, MYL4, CAPN3, MGLL, VAMP8, CSRP2, RABAC1, SF3A2, NT5E, STC1, CXCL3, ASS1, SDCBP, OGFRL1,
DUOX2, LOC283683, CXCL14, LIPG, QSOX1, NAMPT, ADAMTS1, JCHAIN, CNTN1, MINK1, WDR45, PTP4A2, NCF4, SAT1, DACT1, SPINT1, POU2AF1, RND3, CA12, KLHL41, CD37, CTSZ, PPDPF, SQOR, IFI27,
ARHGAP22, PRUNE2, PITX3, PLCL2, TMEM131L, SLC3A1, TXNIP, ARMCX1, PARM1, TMEM176A, SLN, FXR1, PCDH9, TSPAN8, ZNHIT1, DEPP1, GPX2, FST, NMRK1, LGALS4, SMPDL3A, RFTN1, MAN1C1, ACSM3, KIAA0930,
IGLL1, VNN1, MCTP1, FABP7, LTBP2, BCL2L1, TFPI2, KLHL24, IRAG2, TAX1BP3, HDAC9, EIF5, MYBPC1, PI3, ZEB2, ACOT9, TNNC2, TRAPPC6A, HMGA1, ALDH8A1, LDB3, AMIGO2, RCAN1, PENK, DNAJC2,
FAR2, COL9A2, FKBP11, YBX3, CSF2RB, FAM117A, FCER1G, EMP3, SGK1, TMEM158, GPX3, SEC61G, DACH1, CLIC3, NID2, TRIP6, CDV3, ZIC1, MITF, GABARAPL1, SMAD7, RIN2, GSTP1

Link: https://ncbi.nlm.nih.gov/gene/22936
